TAK-901_LoVo
Homo sapiens, Harmonizome dataset Tahoe Therapeutics Tahoe 100M Perturbation Atlas

TAK-901 perturbation in LoVo cell line (Tahoe Therapeutics)

Set type: drug perturbation
Association: gene-drug perturbation associations by differential expression of gene following drug perturbation
Measurement: gene expression by RNA-seq

Increased expression (100):
RPS6, RPS12, TPT1, HSP90AA1, EEF2, EPS8, RPS3, RPS23, RPL26, RPL37A, RPS17, SRRM2, ZSWIM6, HNRNPA1, RACK1, HNRNPH1, CTBP2, RBM25, RPS8, HSP90AB1, SLC12A2, RPS19, RPL36, RPLP2, FTH1,
ARIH1, RPLP1, INTS6, RPS13, RPL11, LMO7, EEF1A1, RPL37, RPS14, GAPDH, RPL9, PABPC1, FAT1, ENO1, RPL31, SFPQ, DNAJA1, DIAPH1, CEMIP2, PPP3CA, HSPA8, RPL35A, RPS29, RPS5, PDE4D,
RPS18, LRRC23, BRD2, PIK3R3, RPS27A, PRRC2C, TASOR2, CFAP161, TPI1, RPL23, RPL19, FUS, RPLP0, SP100, LGR5, ESYT2, ASPH, CEMIP, RPL28, VEGFA, PKM, BIRC6, SLC7A11, EEF1G, BZW2,
RPS11, EIF4B, HSPD1, TCF12, MYH9, MATR3, DNAJC5, RPL3, RPL8, CRIM1, RPL7, EIF4G2, NACA, LRPPRC, SLC38A2, LDHA, RPL32, PNN, RCC1, RPL30, RSRC2, SPON1, RPS4X, DST, SAMD5

Decreased expression (100):
TNFAIP3, THSD4, HSPA5, MDM2, GPRC5A, HSP90B1, FLNB, SLCO1B3, P3H2, PLAC8, TNFRSF10B, CXCL8, IL1RAPL1, VCL, F3, TIPARP, CALB1, ACTG1, MKI67, WWC1, ACTN4, STAT1, GFPT1, NEDD4L, SHROOM3,
FOXO1, NPSR1, CALU, PKP2, MON2, MAML2, SERPINB5, GALNT3, HLA-E, CEACAM5, CCPG1, HDLBP, SEPTIN10, IER3, BHLHE40, GARS1, S100A6, TTC3, ERO1A, GDF15, PRSS3, FHL2, AGR2, CTNND1, CXADR,
DSG2, SERPINE2, RAD51B, SOD2, ABHD17C, MYOF, ARHGAP29, CDC42SE2, PTPN13, TMEM263, PTPRR, SERINC5, ELF3, FERMT1, SMC4, ARHGAP42, PALLD, GLG1, TPM4, PHLDB2, RPS6KA5, ITGA2, CLIP2, FOSL1, RAB1A,
FAM114A1, PERP, KLF3, GOLGA4, TRIM2, NCOA7, PRAG1, TAX1BP1, ANLN, IRF2BP2, JMY, CCNG1, APBB2, EREG, RRBP1, PLPP3, DIAPH3, RHPN2, NPC1, GOLT1B, ARRDC3, SLC35A3, DUSP16, CEACAM6, NFKBIA
